RASIP1
Homo sapiens, CM4AI KOLF21J CRISPRi Gene Perturbation Atlas, Harmonizome

Up-regulated genes (236):
PCDHB9, RPS27L, TRPA1, ABCC9, IL23A, RMND5B, PSG6, DNAH8, KLRK1, ABCG8, DKC1, A1CF, TMEM139, TMOD4, MMP3, ZNF579, MUC4, SLC35A3, HRH1, ZIC4, ABCG5, ALOX15B, ARMC12, SEZ6L, SLC16A11,
TNC, ATG4A, MOSMO, SLC4A9, SPATA32, ZC2HC1A, PDZD9, SPX, FAM209A, VSX2, USH1G, NXT2, SPINK4, SDR16C5, TMEM176B, LMNTD1, VWA3B, SLC38A8, GABRA1, GATA3, C3, INPP5D, SH3BGR, SLC5A8, CCDC154,
OR5P3, HEPHL1, TRIM68, HTR1B, SP100, MEIOB, CXCR4, PTER, TTLL9, PTGDR, PLA2G2A, ABHD15, OVOL3, SCN2B, ICAM4, CCR9, LCP2, HRH4, LOC107986837, TMC3, GPR61, ZFP14, PRDM12, C3orf18, XCL1,
RHEX, LRRC61, CNTN2, ATP13A5, LAMP3, FIMP1, SULT2A1, MIER2, SPINK14, LCN2, ANAPC1, CLEC4D, LOC124904542, AP1S2, BRINP2, ZNF467, TRMT10C, SPINK9, TRIM50, COL21A1, ENKUR, HBM, KCNJ9, ZNF284, GPR22,
CARMIL3, SPDYE9, TAF7L, SIM2, ACP3, GPRASP1, SPSB2, RASGRF1, COBLL1, ITGAM, CYP2J2, AQP1, PCDHA6, GJC2, SPAG6, PIWIL3, C2orf72, RUMY1, F5, GPR85, NANOS3, TLCD3B, TBXA2R, DIPK2B, HTR3C,
ARL13A, MOV10L1, MKI67, ACAD10, SLFN11, PSMB5, KLK1, PARD3B, SPATA31C2, FAM180A, HRCT1, KCNIP3, ZMYND15, CPNE2, CACNG7, MS4A14, SLC46A3, NFATC3, FRMD5, NOTCH2NLC, SOX7, GJB5, NLRP3, CYB5D1, CASTOR2,
YWHAQ, MTARC2, PLGLB2, MSX2, GALR3, CDH22, CLIP4, GRIN1, PROCA1, ELMOD1, OCSTAMP, PCDHB11, AKR7A3, ZC3H11B, CSTL1, NUDT18, MZT1, HMGB4, RHBDF1, CIDEB, PPP1R3F, CLEC19A, FGF23, ZNF184, CHTF8,
PLCXD3, HACD1, CHCT1, H4C6, CXCL14, PLN, AGR2, SLC35G2, POM121C, SPATA22, CNTNAP4, DNAI3, ZNF784, CDHR2, EPHB3, CD300A, GCSAM, BMP7, LRRIQ4, TMEM235, LANCL3, MFSD2B, OR52P1, MTMR11, FGF7,
LRRC55, ACTR3C, LTV1, MRPS34, REN, GPRC5D, GAL3ST2, NTNG2, S100B, CNGB1, TMEM79, ANGPTL3, FER1L6, GALNT9, CST11, LOC124902436, FAM163A, ELOVL7, MAGEC3, TUBB8, MATN2, TYR, HTR7, CIROZ, GALR2,
SACK1A, SLC25A20, CMPK2, MOG, SLC10A5, FXYD3, CEBPD, FXR1, UBE2U, ADAMTSL5, CIMAP2
